# Mdk Conditioned Media Lec GSE94549 1

Organism: Homo sapiens
Source: Enrichr library RNAseq Automatic GEO Signatures Human
Set type: genes differentially expressed between conditions of a GEO RNA-seq study

Up-regulated or higher (250):
CLIC4 PMAIP1 NINJ1 SH3BP5 CDC42EP1 TXNRD1 SLC1A5 IL34 SEL1L3 CXCL8 EEF1A1 PLEKHG1 PHLDB2 ENAH RNF144B MICAL2 TUBE1 CBS AFAP1 SYNE1 EIF4EBP1 FLOT1 HAX1 PHLDA1 CARS1
CADM3 UBXN1 BBC3 UPP1 PREPL IRF1 PCDH1 FOSL1 SLC3A2 PTX3 NFE2L1 MAT2A CNRIP1 FILIP1L PSAT1 TACC2 HSPA9 HCLS1 SOD2 GLIPR1 SARS1 IER5L TNFAIP2 ICAM1 MYLK
SLC1A4 BCAT1 TNFRSF21 TCEA1 TBL1X VASP MXD1 CHAC1 SYNE3 PECR TMEM154 TMEM268 CALCOCO2 TNFRSF6B ARHGEF2 FBLIM1 TRIB3 PAWR CDKN1A CLDN11 GGT5 PXK TSEN15 NIBAN1 DDIT4
ODC1 GOT1 TAGLN SERPINH1 GADD45A RAB27A IFRD1 SLC9A1 MMRN2 HK2 FTH1 RBCK1 GBP1 NOB1 ECI1 LRRC75A EFNB1 FTL ATF3 JMY LAMC2 FBN2 TIMM44 NABP1 MOV10L1
TRIM25 MARS1 CSRP1 TRAF1 HMGA1 MYC RIPK2 SERPINE1 STC2 SLFN5 LURAP1L ADGRG1 GPT2 NOTCH2 CCPG1 CEBPB MYH9 TNFAIP3 HRH1 RELB SIAH2 ANKRD11 JAG1 PHLDA3 PPP1R15A
DNAJA3 EGR1 SLC7A5 APOL6 SH3RF3 NPIPA1 TNFSF18 SET ZNF827 PRSS23 NFE2L2 TXNIP NAV2 PROSER1 COTL1 NRP1 XPOT JUN NR1D2 TPM1 YARS1 NFIL3 MCAM KDR ABCC3
SLC25A37 KRT7 IER2 ROBO3 DUSP4 SGPL1 CCL2 SLC35F6 LONP1 PDLIM7 TNFRSF12A RPL4 CD274 AARS1 TSC22D3 RNF187 PSPH AKNA FLNB JDP2 IARS1 PDGFA PYCR1 OGT SH3KBP1
ABI3BP SLC20A2 ULBP1 EBNA1BP2 DDR2 SLC35F2 SESN2 MEPCE LARP6 SPOCK1 KCTD15 TES NR3C1 CEBPG RAB32 RNF41 VAT1 ANXA3 CAMKK2 ETV5 EIF1 GDF15 CITED2 SQSTM1 SHMT2
C3 MUS81 NUPR1 THBD PHGDH HOXB9 GRB10 POLR3C VLDLR PRNP SULT1E1 ERRFI1 GARS1 NQO1 COL5A1 SLC7A11 XBP1 RCHY1 MTHFD2 SNHG32 TGIF1 MAML2 VEGFA ATF4 PKD1
MAP1LC3B UNC5B AJUBA AXL GTPBP2 DDIT3 SEPHS2 SLC6A9 EIF3C MBNL2 ASNS LRRC8D LMO4 ADM2 ABL1 LOC102724560 RNF24 KRT18 SLC7A1 CLDN1 CTH RSL24D1 PCK2 DESI1 TP53

Down-regulated or lower (250):
CEMIP2 GAB1 CD34 ALDH1A1 TTC3 SYTL4 TRIL KCTD12 TUBA1A TMEM245 TPST2 BPNT2 PAPSS2 FAM114A1 LDLR RGCC CALU DLL4 HBEGF ACAT2 DNAJC12 LRP6 TRAK1 RCN3 PDE4B
RRM1 ACKR2 LBH NOS3 HACD3 MYCN FADS2 THSD4 CCDC74A LEPROTL1 S100A10 DAG1 MCTP2 EBP ARL15 DHCR24 GSTM3 MFAP3L ANGPT2 MT-CYB MT-ATP6 ITGB3 DHFR VCP PLPP1
PODXL EFNB2 CALR CDK2AP1 C1orf115 FABP5P7 EEF2K TMSB10 TM4SF1 SOCS3 LIPA LRP11 ADM PGM2L1 ALDH1A3 SARAF SLC17A5 ACACA SEC13 TNFRSF11A HSD17B2 KDELR3 NOX4 IER3 CSGALNACT1
CXADR PON2 AKR1A1 CD38 TUBA4A ALDH3A2 ACLY ITM2C SEC23A CYP51A1 PECAM1 EDNRB ABCA4 TMEM97 ACE GTF2IP1 CUBN TIMP3 CNN3 ADRB1 HOXD10 TINAGL1 ITGB8 FST RASSF2
MT-ND5 MT-CO2 MSMO1 NID1 CD46 TCF4 FBLN2 THEM6 PXN SEPTIN5 WWTR1 INSIG1 CP RASGRP3 MYBL2 NPEPPS MVK GASK1B MCM5 FDPS FASN SLC1A1 PLD1 SESN3 DTX4
BTBD3 COLEC12 TMED9 UHRF1 MGP HSP90B1 LSS GNA14 NEK7 MAN1A1 BMP4 LAMP3 MCM6 MYH10 HLX STARD4 TNXB TSPAN13 HMGCR PDIA4 TMEM120A SQLE ATAD2 AC112198.1 TM4SF18
RDH10 TXNDC5 FADS1 MAGED1 MT-ND4 RAB11A ATP6V1A E2F1 SEC14L1 WRN GJA1 NCAPD3 AKAP12 SCNN1B FMOD PLSCR4 TMEM50A OTOF MCM4 CTNNB1 MTMR10 PPARG PDIA5 KDELR2 SORBS2
CD226 CDC6 A2M RAPGEF4 HMGCS1 RAMP3 CA2 NTN4 FAR2P2 IGF2 EMP2 TYMS B4GALT5 NEO1 FNBP1 LDB2 MT-ND6 NFATC2 RALGAPA2 FDFT1 TUBA1B ADIPOR2 MAGED4B TFPI DCLK1
PRPSAP1 VKORC1L1 RDH11 ADD3 RAB11FIP1 ATP11A SREBF2 ITGA1 SLC40A1 PTPRE BMPR2 SPTLC2 LRRC1 EXOC6 LMCD1 FAM111B BCL2L11 SEMA3A MGST3 FEN1 TPGS2 GUCY1A1 FABP4 HERC2P3 HERC2P9
TBC1D4 HERC2P2 MVD PDIA6 DHCR7 CD55 ART4 IDI1 ADAMTS18 HERC1 TBC1D9B SULT1C4 FABP5 SEMA3G TNS1 HYAL1 ADI1 DEPP1 SLC6A6 SCD PARD6G RRM2 TMOD2 TACSTD2 ZNF704

Study: GSE94549
